Gene set: CPC005 MCF7 24H-rlm-1-127-10.0
Species: Homo sapiens
Database: Enrichr library LINCS L1000 Chem Pert
Set type: genes differentially expressed after treatment with a drug or compound
Resource: https://clue.io/

Up-regulated or higher (18):
- NPEPL1 (aminopeptidase like 1)
- HUS1 (HUS1 checkpoint clamp component)
- ARHGAP12 (Rho GTPase activating protein 12)
- BTBD7 (BTB domain containing 7)
- RPL28 (ribosomal protein L28)
- LAMA5 (laminin subunit alpha 5)
- PSMA7 (proteasome 20S subunit alpha 7)
- ATN1 (atrophin 1)
- DICER1 (dicer 1, ribonuclease III)
- MTCL1 (microtubule crosslinking factor 1)
- KCNK5 (potassium two pore domain channel subfamily K member 5)
- ARHGEF10 (Rho guanine nucleotide exchange factor 10)
- ADH5 (alcohol dehydrogenase 5 (class III), chi polypeptide)
- H2BC8 (H2B clustered histone 8)
- PYY (peptide YY)
- ZNF232 (zinc finger protein 232)
- SPINK2 (serine peptidase inhibitor Kazal type 2)
- KERA (keratocan)

Down-regulated or lower (4):
- ADRB3 (adrenoceptor beta 3)
- APOC4 (apolipoprotein C4)
- ASGR2 (asialoglycoprotein receptor 2)
- MFSD1 (major facilitator superfamily domain containing 1)
